florfenicol-5300
Homo sapiens, Enrichr library Old CMAP

Set type: genes differentially expressed after treatment with a drug or compound
Resource: http://www.broadinstitute.org/cmap/

Up-regulated or higher (100):
- AP1S1 (adaptor related protein complex 1 subunit sigma 1)
- TSPAN31 (tetraspanin 31)
- MT1G (metallothionein 1G)
- EEA1 (early endosome antigen 1)
- JPT2 (Jupiter microtubule associated homolog 2)
- IL1R1 (interleukin 1 receptor type 1)
- DCTN1 (dynactin subunit 1)
- KRIT1 (KRIT1 ankyrin repeat containing)
- ALDH7A1 (aldehyde dehydrogenase 7 family member A1)
- SLC39A7 (solute carrier family 39 member 7)
- PATZ1 (POZ/BTB and AT hook containing zinc finger 1)
- CRABP1 (cellular retinoic acid binding protein 1)
- HSPA1L (heat shock protein family A (Hsp70) member 1 like)
- CD52 (CD52 molecule)
- LOC729991
- DOK5 (docking protein 5)
- LYPLA2P1 (LYPLA2 pseudogene 1)
- CLEC11A (C-type lectin domain containing 11A)
- CACNA1D (calcium voltage-gated channel subunit alpha1 D)
- CIC (capicua transcriptional repressor)
- CSF1 (colony stimulating factor 1)
- ERAP1 (endoplasmic reticulum aminopeptidase 1)
- PAFAH2 (platelet activating factor acetylhydrolase 2)
- TRIM2 (tripartite motif containing 2)
- RAD54B (RAD54 homolog B)
- RABGAP1L (RAB GTPase activating protein 1 like)
- INTS1 (integrator complex subunit 1)
- RNF216 (ring finger protein 216)
- FHL1 (four and a half LIM domains 1)
- CBR4 (carbonyl reductase 4)
- WBP2 (WW domain binding protein 2)
- ZSCAN32 (zinc finger and SCAN domain containing 32)
- RAD51B (RAD51 paralog B)
- PHC1 (polyhomeotic homolog 1)
- MAZ (MYC associated zinc finger protein)
- SLC68A1 (solute carrier family 68 member 1)
- TMEM254 (transmembrane protein 254)
- PCM1 (pericentriolar material 1)
- IRF4 (interferon regulatory factor 4)
- PRKD3 (protein kinase D3)
- BLTP3B (bridge-like lipid transfer protein family member 3B)
- PSMD11 (proteasome 26S subunit, non-ATPase 11)
- MYO10 (myosin X)
- EMSY (EMSY transcriptional repressor, BRCA2 interacting)
- LAMB3 (laminin subunit beta 3)
- CEP68 (centrosomal protein 68)
- SREBF2 (sterol regulatory element binding transcription factor 2)
- NDE1 (nudE neurodevelopment protein 1)
- CHAC1 (ChaC glutathione specific gamma-glutamylcyclotransferase 1)
- JRK (Jrk helix-turn-helix protein)
- ABCB9 (ATP binding cassette subfamily B member 9)
- ERN2 (endoplasmic reticulum to nucleus signaling 2)
- DHX29 (DExH-box helicase 29)
- EML3 (EMAP like 3)
- ITPKC (inositol-trisphosphate 3-kinase C)
- CD1A (CD1a molecule)
- EGFR (epidermal growth factor receptor)
- TNK2 (tyrosine kinase non receptor 2)
- PDK2 (pyruvate dehydrogenase kinase 2)
- DDX43 (DEAD-box helicase 43)
- PIGC (phosphatidylinositol glycan anchor biosynthesis class C)
- PCDHB3 (protocadherin beta 3)
- RAB3A (RAB3A, member RAS oncogene family)
- TMT1A (thiol methyltransferase 1A)
- BAHCC1 (BAH domain and coiled-coil containing 1)
- ZNF24 (zinc finger protein 24)
- MXD3 (MAX dimerization protein 3)
- ASPH (aspartate beta-hydroxylase)
- SPRYD7 (SPRY domain containing 7)
- RGS2 (regulator of G protein signaling 2)
- MZT2B (mitotic spindle organizing protein 2B)
- SLC12A9 (solute carrier family 12 member 9)
- XYLT2 (xylosyltransferase 2)
- CTSE (cathepsin E)
- PEX1 (peroxisomal biogenesis factor 1)
- JUN (Jun proto-oncogene, AP-1 transcription factor subunit)
- ATP2A3 (ATPase sarcoplasmic/endoplasmic reticulum Ca2+ transporting 3)
- NR2F6 (nuclear receptor subfamily 2 group F member 6)
- SAFB (scaffold attachment factor B)
- SAT1 (spermidine/spermine N1-acetyltransferase 1)
- SLC17A5 (solute carrier family 17 member 5)
- TRPM4 (transient receptor potential cation channel subfamily M member 4)
- EXTL3 (exostosin like glycosyltransferase 3)
- PTMA (prothymosin alpha)
- ACVR1B (activin A receptor type 1B)
- GGA2 (golgi associated, gamma adaptin ear containing, ARF binding protein 2)
- FGFR4 (fibroblast growth factor receptor 4)
- ARHGDIG (Rho GDP dissociation inhibitor gamma)
- ABCD1 (ATP binding cassette subfamily D member 1)
- AMBRA1 (autophagy and beclin 1 regulator 1)
- FDPS (farnesyl diphosphate synthase)
- TM2D1 (TM2 domain containing 1)
- GTF2F1 (general transcription factor IIF subunit 1)
- NPIPB15 (nuclear pore complex interacting protein family member B15)
- S100A4 (S100 calcium binding protein A4)
- ASPHD1 (aspartate beta-hydroxylase domain containing 1)
- SGK2 (serum/glucocorticoid regulated kinase 2)
- ANKRD6 (ankyrin repeat domain 6)
- ZNF287 (zinc finger protein 287)
- RTN2 (reticulon 2)

Down-regulated or lower (100):
ACTR3B, ACTR8, ANKRD40, ARID5B, B3GNT2, BAP1, BTF3P12, C6orf47, CHAF1B, CHST7, CISH, CNKSR1, CNPPD1, COA7, CRYZL1, CTSC, DNAJB2, DZANK1, ERCC6L, EXOC5, FAM50B, FLJ34077, FOXJ2, FOXRED2, FSD1,
GALNT14, GAR1, GMIP, GNE, GTF2I, GTPBP3, GUCY1B2, H2AC14, IRF6, ISG15, ITGA2, KCTD13, KDM5C, KRI1, LINC00339, LMAN2L, LOXL1, LYPD3, MAFB, MBTPS2, MPI, MRM1, MRPL28, MYL5, NAA50,
NALF2, NDRG1, NOC4L, NPY1R, NSUN3, NUP42, NVL, OSMR, PDP1, PEX12, PGP, PHF11, PLEKHO1, PLOD1, POMT1, POU2F1, PRPH, PRRG2, PSKH1, PYGB, QTRT1, RAB33B, RAB8B, RBM41, RBM42,
RFTN1, RNF141, RNF220, RNF25, RNF31, SAMHD1, SH2B3, SIK1, SLC25A40, SPHK1, SQOR, TGFBRAP1, TLN1, TMEM62, TNFSF13, TOMM22, TRAF6, TRMT2A, TUBA3C, ZBED1, ZFHX3, ZNF586, ZNF668, ZNF8, ZNHIT2
